Organism: Homo sapiens
Source: Enrichr library LINCS L1000 Chem Pert
Set type: genes differentially expressed after treatment with a drug or compound
Resource: https://clue.io/

Up-regulated or higher (40):
ARID1A HEG1 ZNF821 COCH TWF2 ATP2B3 ZNF83 NOTCH1 LPCAT4 EHD2 NAXD POU3F2 ABI2 FAM163A CBFA2T2 COL4A3 ZNF862 MVB12B CREB1 CCNF ADH5 FN1 BATF GPER1 IDUA
HIGD1B NRG1 AICDA XK INF2 DSG2 NTRK2 CCND1 FAH CLEC4A CD55 APRT ORC1 CYP2E1 CIZ1

Down-regulated or lower (30):
- AQP5 (aquaporin 5)
- ASPN (asporin)
- ASRGL1 (asparaginase and isoaspartyl peptidase 1)
- ATXN7L1 (ataxin 7 like 1)
- BAHCC1 (BAH domain and coiled-coil containing 1)
- CACNA1I (calcium voltage-gated channel subunit alpha1 I)
- CARMIL1 (capping protein regulator and myosin 1 linker 1)
- CBLB (Cbl proto-oncogene B)
- CBR3 (carbonyl reductase 3)
- CD4 (CD4 molecule)
- CHD7 (chromodomain helicase DNA binding protein 7)
- CREBBP (CREB binding lysine acetyltransferase)
- DICER1 (dicer 1, ribonuclease III)
- FAM234B (family with sequence similarity 234 member B)
- FUT1 (fucosyltransferase 1 (H blood group))
- GALE (UDP-galactose-4-epimerase)
- HADHA (hydroxyacyl-CoA dehydrogenase trifunctional multienzyme complex subunit alpha)
- IGSF3 (immunoglobulin superfamily member 3)
- IL16 (interleukin 16)
- MBNL1 (muscleblind like splicing regulator 1)
- MTCL1 (microtubule crosslinking factor 1)
- NOS3 (nitric oxide synthase 3)
- NPEPL1 (aminopeptidase like 1)
- PKLR (pyruvate kinase L/R)
- RAC2 (Rac family small GTPase 2)
- REEP4 (receptor accessory protein 4)
- SESN1 (sestrin 1)
- SOX11 (SRY-box transcription factor 11)
- TES (testin LIM domain protein)
- TP53BP1 (tumor protein p53 binding protein 1)

Gene list: CPC005 HT29 6H-bibu 1361 dihydrochloride-10.0
